OGFRL1
Homo sapiens, CM4AI KOLF21J CRISPRi Gene Perturbation Atlas, Harmonizome

Up-regulated genes (275):
LPA, ALK, FOXC1, CRYGN, H2AP, ATOSB, DSC1, MC4R, LCN12, ASMT, MROH6, NOP2, NECTIN4, WDR38, SLC25A29, EIF5B, RSPO1, CYP2E1, PHF21A, PTH, ZNF703, TEX38, H3-5, SPACA3, SNX5,
SLC6A1, FNDC8, CRHR1, DHH, AJM1, VPREB3, OOSP1, AKR7L, PDE6C, IVD, TEX28, WNT9B, CCR8, SLC45A2, RERGL, PCDHB13, ACAD8, GOLGA8R, SIGLEC7, SULT1C3, ASF1B, KCTD5, PMP2, LOC124900192, KAZN,
RARA, CABP7, FAM240C, FOXA2, HMGCL, CD80, HP, HHATL, OBI1, LIMK2, TERT, TPH2, CHADL, PCARE, GAS2L1, CHRNA1, EPO, CPA3, SST, RAX, IRF3, IRF2, ZNF620, C10orf67, RNF133,
HTR4, PTH2, DYNC1H1, EGFL6, DRC10, ZNF436, TOMM20L, TRIM29, COXFA4L2, LRRC72, ACSM1, HLA-DQB2, BARX1, TSPAN19, HMGN4, NPC1L1, HMGCLL1, LITAF, LY6G6D, LAIR1, TXLNB, OR6J1, BRINP2, TCP11L2, NIPSNAP1,
MSR1, GUCY2D, USP48, SH2D1B, CATSPER3, SMIM35, MST1, MAPT, ENTHD1, PDCD1, SIGLECL1, GZMM, ALX4, CLEC4C, LOC124906010, TSLIG3B, WDR76, EIF4E1B, VTCN1, MYEOV, TTC31, CPB1, TLDC2, CTDSP2, STARD6,
OR2A2, SLC17A3, SMIM22, HLA-DRB5, SSTR4, FRG1, HES3, SGCG, PLA2G2C, CBLN2, SLC26A9, KRTAP8-1, JADE3, LOC114841035, AMER2, SFXN3, SLC51B, IL9, FAM124B, NLRP14, GPR151, TAF7L, ZNF600, TTLL11, ZNF114,
FAM131C, KRT17, SOX18, WFDC13, PPFIBP1, MOS, ZNF441, ABCA10, ZC2HC1B, KLHDC1, MED26, DNAH17, DPRX, MAGEB3, EQTN, GBA3, SLC37A2, SLC28A1, PPP2R5B, B4GALNT1, RPUSD1, KCNE4, LRRC74B, TAS2R19, ZFP57,
SORCS2, PKDREJ, SYT15, ZNF132, LRRC46, PNMA6F, IGIP, ARMCX5-GPRASP2, GATA6, CNR2, CTU2, USP26, PGBDF, CCDC13, EXOC1L, TRIM50, IMPG2, SPX, LIMS4, PPP1R3G, THEM5, JRK, ALDH3B1, ADH1A, MEIOB,
CCL27, PCDHGA7, IFT70A, CD226, SCN10A, EHD4, APOL5, PADI1, POLK, C12orf71, TRADD, CHRM4, RNASE9, TBXT, C13orf46, DEPP1, NXPH3, CDC25A, SLC27A4, ATP6V0D2, TMEM95, CLDN2, SNAI2, GBX1, WNT11,
ZNF7, GJB3, SPACA9, FAM110D, VAMP7, CSTL1, TNNI3K, TOR4A, TEKT2, SLAIN1, CLCNKA, SPATA31G1, DTYMK, ADGRG1, TCN1, NDUFAF2, G6PC1, WASL, SMIM32, FABP9, OC90, DNAI7, TBX10, RXFP2, BZW1,
BPIFB1, GAGE12F, HAO2, EIF2S3B, TBX20, NPFF, ZEB2, PRSS36, SLC22A7, GRM2, GPR61, PCDHA3, FPR1, MS4A1, TMEM161B, MRPL41, ZNF503, FPGS, SNAPIN, MLC1, CNTNAP4, LRRC56, LY96, RANBP10, SELPLG
